# G0S2

Organism: Homo sapiens
Source: Enrichr library LINCS L1000 CRISPR KO Consensus Sigs
Set type: genes differentially expressed after knockdown, knockout, mutation or overexpression of the named gene
Resource: https://maayanlab.cloud/sigcom-lincs/#/Download

Up-regulated or higher (242):
ACKR3 ADA AGR2 AGT AKIRIN1 ALDH2 AMACR ANOS1 ANXA5 APOBEC3B APOLD1 AQP4 AREG ARF6 ARL14 ATF3 ATG3 ATP6AP2 ATP6V1A BCAS1 BIK BIRC2 BIRC3 BPHL CAB39
CCN3 CD9 CD99 CDC42 CDH1 CEACAM5 CHIC2 CHL1 CHMP1B CHPT1 CKB CKS2 CLDN7 CLDND1 CLEC11A COBL COL10A1 COL11A1 COMP CRIP1 CRK CST6 CSTA CSTB CTNNAL1
CTNNB1 CTSZ CXADR CXCL2 CXCL3 CXCL5 CXCL8 CYB5A CYC1 DAZAP2 DDX3Y DERA DMAC2L DNAJC12 DSP DUSP10 EDNRB EFNA1 EGLN3 EGR1 EIF1AY ELL2 EMP1 EPCAM EREG
ESRP1 F13A1 FA2H FCGBP FERMT1 FOXG1 FZD5 FZD7 GADD45B GAL GDE1 GLIPR1 GOLM1 GPM6B GPRC5A GPX1 HACD3 HERPUD1 HILPDA HMGCS1 HSD11B1 HSD17B8 HSPA1A IL6R INHBA
IRS2 ITFG1 ITGAV ITGBL1 JPT1 JUNB KDM5D KLF4 KLF6 KLF9 KLK7 LEF1 LIMCH1 LRRC15 LSM1 LY75 LYRM4 LZTFL1 MAFB MAP4K4 MAP7 MAPKAPK5 MARCKSL1 MCL1 MCUR1
MED1 MIPEP MLF1 MMD MNDA MRPL42 MXRA5 MYCL MYO6 NAMPT NEBL NLRP2 NREP NUDT4 OLFML2B OLR1 PAWR PBX3 PCSK5 PER2 PFKP PGAM1 PGGHG PHLDA2 PI3
PKP2 PLAU PLAUR PMAIP1 PMEPA1 PMP2 PNMA1 PON2 PTCH1 PTER PTGES PTPRN2 PUF60 RAB11FIP1 RBBP4 RBM47 REL RETREG1 RGCC RIN2 RPS4Y1 S100A10 S100A14 S100A2 SAT1
SATB2 SCNN1A SELENOP SEMA6A SERINC5 SERPINB5 SET SFRP4 SHTN1 SIRT3 SLC12A2 SLC16A1 SLC1A3 SLC25A46 SLC26A3 SLC35A5 SLC35F2 SLC4A4 SLC7A11 SMCO4 SNAPC3 SORD SOX9 SPINK5 SPON1
SRPX2 SSX1 STEAP1 SYBU TAF1D TBL1XR1 TCF7 TCIM TCTA TFF3 THY1 TM4SF1 TMEM14A TMEM176B TMEM230 TMEM267 TMEM9B TNFAIP3 TNFAIP6 TOX3 TPD52 TRAPPC3 TSC22D1 TSEN2 TSPAN31
TSPAN8 TTC17 TYRP1 UGT2B17 UGT2B28 USP9Y VEGFA WASHC3 YAP1 YWHAB YWHAE ZBTB35 ZNF281 ZNF302 ZNF573 ZNF586 ZNF652

Down-regulated or lower (241):
A2M, ABCA8, ACTG2, ADCY1, ADGRG6, ADGRL2, ADH1B, AGPAT5, AGRN, AKAP12, AKR1B10, AKR1C1, AKR1C2, AKR1C3, ALDH1A1, ALDH1A2, ANKRD46, ANP32E, ANPEP, ANXA4, AP3D1, APOD, AQP1, ARMCX1, AZGP1,
BCR, C1QA, C3, C7, CAPN6, CASP10, CCL21, CCL5, CCNG1, CD320, CD36, CD48, CD74, CHD1L, CHRDL1, CLEC2B, CNN1, COL2A1, CREB3L2, CRISP3, CTNND1, CX3CL1, CXCL12, CXCL14, CXCL9,
CYTL1, DEFA5, DES, DKC1, DKK1, DLC1, DLK1, DMBT1, DPYD, DTL, EEF1A2, ELF5, ELOVL2, EMX2, ERLIN1, ETV5, FABP4, FAM3C, FASN, FBL, FBLN1, FBP1, FHL1, FMO2, FNDC3A,
FZD6, G6PD, GAS1, GDPD3, GLS, GNAS, GPC3, GPNMB, GPX3, GRWD1, GYPC, GYS1, HLA-DPA1, HLA-DPB1, HPGD, HUWE1, ICMT, ID1, IDH2, IDO1, IKZF1, IL13RA2, IMP4, INA, INAVA,
IRAK1, ISOC1, KANK1, KANK2, KDELR1, LAMB1, LAMP5, LAP3, LDOC1, LGALS3BP, LMNB2, LMO2, LMOD1, LPAR6, LRPPRC, LSM5, LUM, LYZ, MACF1, MATN2, MBNL1, MBOAT7, MDFIC, MEIS2, MFAP5,
MGLL, MGP, MIA, MLEC, MLLT11, MN1, MOXD1, MPRIP, MTHFD1, MYBPC2, MYH10, MYH11, NBPF10, NCAM1, NEFM, NES, NFASC, NID1, NME4, NPRL2, NR2F2, NUCB1, OBSL1, OXTR, PDLIM7,
PEG10, PEG3, PIEZO1, PLCB1, PLD3, PLIN2, PLXNB2, PMM2, PNMA8A, POLE, POSTN, PPM1F, PPP1R1A, PPP1R3C, PPP2R3A, PRAME, PRMT1, PROM1, PRSS8, PTGIS, RBP4, RERE, RGL1, RGS4, RGS5,
RNASET2, RNH1, RPIA, RTN2, SAMSN1, SCG2, SCUBE2, SEMA3C, SERPINA3, SERPINF1, SFRP1, SH2B3, SHMT1, SLC1A5, SLC22A17, SLC24A3, SLC35E2B, SLC6A14, SLC6A8, SLCO4A1, SMC1A, SNAP25, SNCA, SOX11, SPART,
SPEN, SPRY1, SPRY2, SPRY4, SRM, SRPX, SSR4, STARD7, STUB1, SUCO, SUPV3L1, SVIL, SYNM, TAGLN, TBC1D9B, TCN1, TENT4A, TENT5A, TFPI2, TGFB1I1, TGFBR3, TGM2, TIMM9, TIMP1, TIMP3,
TLE4, TNNI2, TNS1, TPBG, TSLIG3A, TSPAN7, TSPYL5, TXNIP, VTCN1, VWF, WFS1, YKT6, ZEB1, ZIC1, ZMIZ1, ZNF512B
